Organism: Homo sapiens
Source: Enrichr library LINCS L1000 Chem Pert Consensus Sigs
Set type: genes differentially expressed after treatment with a drug or compound
Resource: https://maayanlab.cloud/sigcom-lincs/#/Download

Up-regulated or higher (245):
SLC25A36, GJA1, KLK5, G0S2, ITGAM, NRDC, LTF, TYRP1, PILRB, SPATS2, SLC7A5, KRT6A, TFPI2, CCNB2, CRABP2, HEXA, SPRR1B, WDTC1, G6PD, PCP4, CKS2, LIPG, DHRS1, FAM117A, BEX3,
SMARCA1, CLIC3, TXNDC9, C2CD5, DDOST, PPL, KCNS3, TAC1, AACS, ADRB2, SFRP1, NDNF, ZG16, MATN2, MYLIP, FST, HPGD, DNAJC12, FDPS, ERG28, SLC47A1, IGSF3, SLC2A5, FMOD, PAK6,
PPA2, LPL, SCUBE2, EMP2, FASN, XPO7, LRBA, FADS1, TPSAB1, PAM, TES, SULT1A2, IFITM1, ALDH3A2, IFT57, DEFA5, FABP4, FAM162A, MAP2K4, MKNK2, FXR1, STEAP1, DHCR24, PLTP, TNS3,
ST6GALNAC2, SCD, GPC4, ZNF160, S100A7, CES1, FZD10, POLR2I, INSIG1, KRT5, DEFA6, WFDC2, LTA4H, CALML3, PIGV, HSD17B12, PPARD, DACH1, STK10, TBC1D9, S100A8, SPINK4, KRT15, DKK4, FADS2,
SCRN1, PKP4, CYP51A1, PTPRO, LSS, SELENOP, POLR2J2, CYB561, CX3CR1, DHCR7, DBI, AQP3, LTBP3, ERBB4, GOLGA8H, TECR, CHMP4A, MMP7, BTG2, PTGS2, USP48, MVD, SPINT2, UBE3C, LAMC1,
NUSAP1, GNAS, RDH11, HMGCS1, IDH1, PRG2, DNALI1, FBN2, REEP1, AMACR, PRPF8, DNMT3A, GPNMB, CNN3, TPSB2, COL4A5, CNOT1, FGFBP1, BASP1, MBD2, STXBP2, AR, ICAM1, GNG11, GGH,
MSMO1, GSTA4, CA12, SULT1A1, ACOX2, PYCARD, VSNL1, APOC1, BCL2A1, CPA3, ID2, NMB, ESR1, HSPA2, CAV1, TMEM45A, SQLE, COCH, IDI1, TRIM37, UCHL1, NOTCH2NLA, NSG1, MINK1, USP7,
SLPI, ROBO1, CCL20, SEMA3C, S100A9, DYNC1I1, ABHD6, CIAO3, LRRC17, CCNB1, DCAF6, DIPK1A, SYT1, UGT2B28, MYH11, INTS3, VSIG4, P4HTM, CA8, PNRC1, OVGP1, NELFCD, TMEM87A, GOLPH3L, CACNA2D2,
ELOVL5, LDLR, SEMA3A, NRN1, ACAT2, GPATCH8, MAGEA3, CD200, PTOV1, MAP2K6, CELSR2, ORAI3, MAF, CYB5A, PNKP, WIF1, MAOA, SFTPA2, ECM1, GOLGA8A, GULP1, ACACA, CLCA2, HMG20B, UBAP2,
ATP2B4, OSBPL10, IFITM3, QPCT, NPIPB3, RORA, ZNF721, PGD, SREBF1, SFTPD, RGL2, HMGCR, CLCA1, HSD17B7, ZNF589, TM7SF2, IGFBP2, PTTG1, PRTN3, ME1

Down-regulated or lower (247):
ABCG1, ACAA2, ACO2, ACTC1, AHR, ALB, ALDOB, ANO1, ANPEP, ANXA1, ANXA10, ANXA4, APBB2, APLP2, APOBEC3G, APOL6, ARHGAP5, ARMCX3, ATF3, ATP6V1B1, AZGP1, BIRC3, CA2, CALD1, CCN1,
CCN2, CCR7, CD1E, CD3D, CD40, CD55, CDC25B, CDC42EP1, CDC45, CDK2AP1, CENPB, CHD1, CHPT1, CLDN10, CLIP1, COL14A1, COL15A1, COL4A3, COPS7A, CPQ, CPT1A, CRIP1, CRIP2, CXCL10, CXCL11,
CYCS, CYTIP, DCK, DDX21, DEFB1, DENND5A, DIXDC1, DLC1, DLD, DOCK10, EGLN3, EGR2, ENC1, ENOPH1, ENPP2, EOGT, ETS2, ETV5, FAM107A, FANCG, FASTKD5, FERMT2, FOSL2, FPR3, FXYD2,
GAB2, GABRE, GASK1B, GATM, GBP1, GC, GK, GLIPR1, GNAQ, GNE, GOLT1B, GPR183, GREM1, HBEGF, HIC2, HIP1R, HIPK3, HLA-DQA1, HNMT, HOXB6, HOXB7, HOXC6, HSD17B2, HSPA8, HSPA9,
ICAM2, IDO1, IFI44, IFI44L, IFIT5, IGSF6, IL7R, INAVA, INSR, ITK, IVNS1ABP, JMJD6, JOSD1, KCTD9, KDM5D, KLF4, KLF6, KRT17, KRT18, KRT7, LEPROTL1, LGALS1, LGALS4, LIMA1, LMNA,
LSM5, LY6E, MAGEB2, MAP4K3, MARCKSL1, MAT2A, MCL1, MCOLN1, MED17, MGLL, MOCOS, MRPL15, MRPL16, MSLN, MUC4, MUC5B, MX1, MX2, MXRA5, MYOF, MYRF, NACC2, NFE2L3, NID1, NMD3,
NNMT, NPTX2, NUP85, OAS2, OGFRL1, OSBPL3, PACSIN2, PBX3, PCGF2, PDE4B, PDLIM3, PHLDA1, PHYH, PITX1, PLAAT4, PLAC8, PLPP1, PLPP3, PLSCR3, PODXL, PPFIBP2, PPP1R3C, PPP2CB, PROM1, PSCA,
PTP4A1, QKI, RAB20, RARRES1, RCAN1, RND3, RNF19B, RPP38, RPS4Y1, RPS6KA2, RTP4, RYBP, S100A4, S100P, SACS, SDC2, SELENOW, SELL, SERPINB5, SIK1, SLC16A5, SLC20A1, SLC31A2, SLC38A1, SNAPC1,
SNX10, SOCS1, SPATS2L, SPHK1, SPINK1, SPOCK1, SPRED2, SPRY2, SRC, STATH, STEAP3, STK17B, STK38L, SUCLA2, SYNJ1, TACC1, TAGLN, TANK, TAOK3, TBX3, TCN1, THBS1, THY1, TIGAR, TM9SF3,
TMEM131L, TMEM176B, TMEM185B, TMEM38B, TMPRSS2, TMX4, TP53I3, TRIB2, TTN, TYMP, UBR7, UPP1, VDAC1, VNN1, WASHC4, XAF1, ZBTB18, ZNF318, ZNF32, ZNF331, ZNF468, ZYX

Set: ML-7
